Set: TRPM7 OVEREXPRESSION HUMAN GSE23102 SAMPLE 2036
Species: Homo sapiens
Database: KEA3, kinase perturbations GEO library
Content: genes that change after a single kinase is perturbed (GEO study)

Genes (269):
AARS1, TMEM59, HERPUD1, HSPB8, MORF4L1, CEBPB, NPC2, GLO1, SNRPB, AP2S1, RPA3, ATF3, CNRIP1, ARL6IP1, DDX39B, RRM2, RPL10A, HSPB1, SARS1, SRSF11, P4HB, HMOX1, MAP1LC3B, MLLT11, RPL17,
HSPA13, GNAS, FAM50A, RPL19, ANXA1, NSRP1, UBC, MTCH1, MKI67, GNG5, EIF2B2, RPS2, H2BC6, COX6B1, PLD3, ZFAS1, RPS19, ATP5F1B, PSAP, RPL41, RFC4, GAPDH, DNAJC1, UBE2T, MYL12B,
MYL12A, DBNDD2, RPS17, NBPF14, MANF, CD55, RPL27, PEA15, CLK3, RAB5A, IFT20, RPS23, ATP6AP1, RPL23A, FTH1P5, TPT1, SWI5, DUSP1, RAB9A, TUBA1B, GHITM, VIM, SNHG6, H2AZ1, CTNNAL1,
SLC38A2, ASNS, ACTMAP, MRPS6, SEM1, SNRPG, COX6C, MRFAP1, CD63, DDIT3, UBE2A, SNHG15, PFN1, MAGED1, RGPD5, RPL12, H1-10, TMEM106C, IFRD1, CYSTM1, CLU, ZNF503, LARP6, C19orf53, MT-ND3,
CDK16, CSNK2B, RPL3, H1-0, ARF4, USP1, TMBIM6, CKMT1A, EZH2, RPL32, DONSON, RBBP8, BTG1, EEF1B2, MTHFD2, EEF1A2, OTUD1, B2M, GOT1, SPPL2A, CTH, RPL9, ATP5MK, ARPC3, PRDX5,
HUWE1, GARS1, RPL13, BRD2, BEX3, GCH1, GEM, MT-ND4, PSAT1, SRP14, HSBP1, GDI1, OST4, EIF4EBP1, MT-ATP6, CEBPG, DLGAP5, CPE, USP11, SELENOW, FUCA2, ZNF227, EID2, RPLP0P6, APOBEC3B,
EIF1B, RPLP0, DDIT4, DCAF6, GABARAP, HLA-B, GFPT1, MEA1, TOP2A, TMSB10, UQCRB, MMADHC, PPIB, TNFRSF12A, RUSC1, NUSAP1, HLA-A, RPS20, RHOU, ACADVL, FOXM1, SEC13, ERP29, ATP6V0B, SHMT2,
RPS18, TAF7, EIF3D, UCK2, TAGLN2, MAD2L2, RPS27, QPCT, H2BC12, H2AC18, CHCHD2, ANXA2, NBPF9, RPLP1, COX7A2, SAT1, PYGL, DYNLT3, H2BC12L, MT-ND6, SNHG1, RPL36A, MYBL2, PPP1R15B, UBE2S,
H1-2, GADD45A, FTL, HLA-C, SLC25A5, KRT10, HSPA5, TMEM14A, LGALS1, SELENOK, CCNI, ARL3, MRPS24, C12orf57, SNRPA, ATF4, YPEL5, NDUFA1, TIMP1, BEX2, EIF1, MT-ND2, EIF2S2, EEF2, C14orf119,
RPS5, GAS5, LSM1, BLVRB, TUBB, KLHL15, TCEAL3, CAP1, RAB13, MRPL53, NBPF15, TUBB6, AMD1, H2BC7, LONP1, NFIL3, PCBP1, KIF5B, ADAMTS1, PHGDH, PDLIM1, RPSA, FXYD5, PTEN, UCHL1,
PTTG1, FTH1, BTG3, MORF4, JUND, CDKN1A, SSR4, MELK, BZW1, TPRKB, CBX1, S100A10, TYMS, PMAIP1, ITGAV, SEC61G, GPX4, RAB5IF, CFL1
